Slit2 Ischemia-Reperfusion Myofilament Contractile GSE133796 1
Mus musculus, Enrichr library RNAseq Automatic GEO Signatures Mouse

Study: GSE133796
Set type: genes differentially expressed between conditions of a GEO RNA-seq study

Up-regulated or higher (250):
2300009A05Rik, 2810025M15Rik, Abcg2, Abracl, Actn4, Adamts9, Adgrg1, Adh1, Agap2, Akr1c14, Ang, Anxa5, Apobec3, Apol10b, Aqp7, Arhgap25, Arhgap27, Arl4d, Arrdc2, Atcay, Atg101, Aurkaip1, Aurkb, B4galt4, Bcl2l1,
Bloc1s4, Bst2, Bub1b, C130074G19Rik, C1qtnf12, C1qtnf2, Ca8, Capza1, Castor1, Cavin1, Ccdc157, Ccdc32, Ccdc85a, Ccdc85b, Ccl21d, Ccnd1, Cd200, Cd300lg, Cd38, Cd40, Cd59a, Cd59b, Cdc42ep4, Cdkn1c, Ces2e,
Chpf2, Ciart, CN725425, Cnga3, Cnn3, Col4a1, Colq, Coro1b, Coro2a, Cox4i2, Csrp1, Ctnnbip1, Cyb561, Cyba, Cyyr1, Dbp, Dennd3, Dll4, Dnajc17, Dok4, Ebp, Ecscr, Edn3, Ednrb, Eef1akmt1,
Eif3j1, Enho, Epha2, Ephx1, Eps8l1, Esam, Ets1, Eva1b, F930015N05Rik, Fabp4, Fam107a, Fam117b, Fjx1, Fscn1, Galnt10, Gimap1, Gimap8, Gja4, Gjc1, Gldc, Gm10406, Gm20532, Gm3248, Gm3558, Gm3739,
Gm4956, Golm2, Gper1, Gpihbp1, Gpr4, Grap, Gstt2, Gucy1b1, Hcls1, Hecw2, Hhipl1, Higd1b, Hmgb1, Hpcal1, Hrct1, Hs3st1, Hspb3, Hunk, Ifi208, Ift122, Igfbp3, Igfbp7, Il3ra, Inka1, Iqsec3,
Irf1, Kcna5, Kcnip3, Kcnj8, Kctd12b, Klhl2, Lfng, Lgals1, Lims2, Lpin3, Lrrc4c, Lrrc8b, Lrrc8c, Lypd8l, Mall, Map3k6, Mcam, Mcf2l, Mertk, Mgll, Micall2, Mmrn2, Mobp, Mtmr10, Mxd3,
Myl12a, Myl6, Ndufaf1, Nedd9, Nes, Net1, Nherf2, Noct, Nopchap1, Nos2, Nostrin, Notch4, Pald1, Papln, Pde4c, Pear1, Per1, Phlda3, Pnp, Rbp7, Ppp1r14a, Prag1, Prps2, Prxl2b, Psmb9,
Ptgs1, Ptprn, Qng1, Rab27a, Ramp2, Rapgef2, Rapgef3, Rerg, Resf1, Rgcc, Rgs12, Rhoc, Rin3, Rpl22, Rpl3, Rps4l, Rsad2, Rtn4rl2, Scarb1, Sema7a, Septin4, Serpine1, Sertad1, Sez6l2, Sh2d3c,
Slc15a2, Slc38a6, Slc4a8, Slc7a1, Smim5, Smox, Snrk, Socs2, Sparc, Sparcl1, Spry4, Sptbn5, Srgn, Sstr3, Stard8, Tamalin, Tbc1d1, Tbx2, Tcap, Tcf15, Tdrd7, Tes, Thy1, Timp4, Tmc6,
Tmem88, Tmsb10, Tnfaip8l1, Tnfrsf12a, Tnfrsf21, Tpm4, Tpst2, Trarg1, Trp53inp1, Tspan15, Tspan17, Ttll7, Tuba1a, Tuba1b, Tuba1c, Tubb4a, Tzmp1, Ucp2, Vamp3, Vmn1r-ps128, Vtn, Zfp429, Zfp772, Zhx3, Zmat5

Down-regulated or lower (250):
Itpka, Zfp1009, Mfap1a, Cpeb2, Rab4a, Zfp568, Sik2, Gm6649, Zmym2, Stambp-ps1, Dbt, Fbxo30, C3, Ppp1r3b, Tsc1, Serac1, Raph1, Wdr76, Gm20449, Klhl7, Gm28036, Gm9403, Aldh6a1, Olfml2b, Fst,
Kdm7a, Ppm1k, Cfd, C4b, Mospd1, Lrrc75b, 1110002E22Rik, Elfn2, Tmem87a, Pcna-ps2, Nadk2, Pde1c, Eif3j2, Ep300, Lrrc52, Gchfr, Abhd18, Dvl1, Tmf1, Magi2, Fah, Magi3, Slc2a1, Best3, Mettl21a,
Ugt1a6a, Fgf10, Naa30, Ascc2, Map7, Ripk4, Ctnnal1, Zfpm2, Rs1, RP23-325D10.3, Gabrb2, Gm15387, Cep350, Irx1, Fancl, Rbfox1, Map3k5, Lonrf1, Kcnq5, Tac1, Fhod3, Mitf, Cdnf, Mtrr, Fgd4,
Bpifc, Fer1l6, Gpcpd1, Capza1-ps1, Abcd2, P2ry1, Glt8d2, Agtpbp1, Sos2, Tnik, Gm17084, Ttc7, Gm21596, Helz, Csmd1, Shf, Cd300ld, Itih2, Gm11992, Tcp11l1, Mtus2, Rpl22l1, Pcdhgb5, Ypel2, Cxxc5,
Rbm20, Armcx4, Sprr2a2, Tbx20, Kif5c, Kcnq1, Agl, Zfp654, Shisal1, Hba-a1, Pcmtd1, Phka2, Mblac2, Fbxw7, Vwc2, Gm20517, Cnksr3, Ppfibp2, Snx30, Txlnb, Srp54a, Adam19, Otud4, Gm10604, Arpp21,
Pdzrn3, Gabra1, Ankhd1, Gm20431, Pfkfb2, Gata3, Atf7, Thnsl1, Slc28a2b, Bex1, N4bp2, Fktn, Zfp871, Pcx, Fam222a, Smad3, Meis2, C920009B18Rik, GM17374, Cecr2, Wdr72, Aqp4, Ret, Asb15, Camk2a,
Six4, Sorcs2, RP23-74O12.8, Cd28, Tube1, Zcchc2, Opn4, Zfp395, Nampt, Prox1, CCL21C, Ypel4, Tbx5, C1qtnf6, Klk1b26, Slc35e2, Cacnb2, Gja1, Jmy, Styx, Gbp6, Hdac9, Gm5620, Dglucy, Slc16a10,
Gm15163, Mga, Rpusd2, Adnp, Kcnv2, Nhsl1, Cobll1, Tec, Ddi2, Fgf2, Lrp4, Rreb1, Slc5a3, Hcn1, Lum, Mme, Rph3al, Ppargc1b, Gab1, Myoc, Abca12, Aldh3b3, Gatm, Gfra1, Strn,
Ubr2, Irs1, Sox9, Bcl6, Thrb, Stc2, Acadsb, Crhr2, Ube2d-ps, Kcnj3, Pcdhga7, Gpr157, Rpl3-ps1, Avil, Pank1, Scn3b, Atm, Aldh1l2, Atf7ip, Lilrb4b, Lzts3, Nfil3, Ptcd1, Ankrd33b, Nnt,
Kcnd2, Csdc2, Tmcc1, Tbc1d4, Neo1, Bdnf, Ano4, Efhc1, Rhobtb2, Dyrk2, Elapor1, Gata6, Tmem179, Vps13a, Ly75, Ryr2, Dhdh, Gm14434, Corin, Kansl1l, Cd300ld4, Gm3650, Nup153, Gfod1, Zfp106
